Organism: Mus musculus
Source: Enrichr library RNAseq Automatic GEO Signatures Mouse
Set type: genes differentially expressed between conditions of a GEO RNA-seq study

Up-regulated or higher (250):
Abcc1 Abcd4 Ablim1 Acss2 Adamts1 Adamtsl4 Adgrl1 Adss1 Aebp1 Agrn Ahcyl1 Akap12 Amotl2 Ank2 Ankrd1 Anxa2 Anxa3 Arf1 Arhgap29 Arhgap32 Arl6ip1 Arnt Arpc1b Atp11a Blvrb
Ca13 Calr Camk2g Castor2 Cavin2 Ccn1 Ccn2 Cd68 Cdc42bpg Cdkn2a Cdkn2b Chmp4c Ckap4 Col4a1 Col4a2 Col5a1 Col6a1 Col8a1 Colgalt1 Cpne8 Creld1 Crim1 Cryab Ctif Ctsz
Cystm1 Dbn1 Dbp Dcbld2 Dclk2 Ddah1 Ddah2 Ddit3 Ddx19b Depdc1a Dlc1 Dnm1 Dok4 Dvl1 Ecm1 Efemp2 Efnb2 Egfr Eif4a2 Eif4g3 Emb Emp1 Enah Epn2 Esd
Evi5l Ext2 Fabp4 Fabp5 Fads3 Fam114a1 Fam117a Fat4 Fbln2 Fez2 Fhl1 Filip1l Flnc Flrt2 Fth1 Ftl1 Gadd45b Gata3 Gcnt2 Rgs16 Ggt7 Gm2a Gnb2 Gnb4 Golga2
Gsdmd Gstt3 Has2 Hcfc1r1 Hmgcs1 Hnrnpdl Hspa1b Hspa5 Hspg2 Htatip2 Hyou1 Igsf8 Ikzf2 Insig1 Isyna1 Itga6 Itga7 Jade1 Kif21b Klf6 Kpna4 Lama5 Ldlrap1 Lemd2 Lims2
Ltbp4 Maged2 Map2 Map6 Mapk8ip3 Mgst1 Miip Mknk2 Pfn2 Mpp2 Msln Mtap Mtpn Mtss1 Mxd4 Myo1b Myo1c Nes Nhsl3 Niban1 Nktr Noct Nod1 Nqo1 Nr1d1
Nyap1 Osmr P3h3 Pdgfc Pdia5 Pdia6 Per1 Pex5l Pak1 Plat Plau Plk2 Plxna1 Polh Prc1 Prdx5 Prl2c3 Prnp Prr13 Prrc1 Prrx1 Psmd11 Pgf Ptgfrn Ptk7
Ptpn13 Ptpn22 Pxdc1 Rabgap1l Rac1 Raph1 Rasa4 Rhoc Rhox5 Rpl12 Rpl18a Rpl21 Rras Rras2 Rsad2 S100a7a Sap18b Scarb1 Sdc1 Sdc3 Selp Sema3c Serpinb2 Serpine1 Sil1
Six1 Slc25a30 Slc48a1 Slco3a1 Slco5a1 Slpi Snrpn Sorbs2 Sp140l2 Sparc Spcs3 Sphk1 Spns2 Sprr2h Sqor Srgap3 St3gal1 Stard13 Syt11 Syt17 Tead2 Tex2 Tfpi Tgfb2 Thbs1
Thsd4 Tkt Tm4sf1 Tmeff2 Tmem231 Tnc Tpd52 Trim24 Trpc1 Tslp Tspan9 Ttc39c Ttyh3 Tubb2a Txnip Ubc Uevld Ufl1 Usp22 Vdr Wdr36 Zdhhc2 Zfp36l1 Zfp68 Zfp9

Down-regulated or lower (250):
Imp4, Fus, Slc38a2, Cnppd1, Cplx2, Cln8, Ier5, Parp14, Atp13a4, Dmpk, Mthfd1l, S100a4, Recql4, Camk1, Cfap69, Ier2, Vcam1, Ifi211, Nprl3, Dock11, Acsbg1, Synpo, Sfpq, Slc38a7, Slc12a2,
Cuedc2, Gfra2, Actg1, Slc1a4, Aspa, Rnf213, Vegfa, Klhl22, Kntc1, C1s1, Galnt15, Copa, Unc93b1, Zc3h7b, Pop1, Slc16a10, Cdsn, Hnrnpa2b1, Lgals1, Parva, Prmt2ip, Col1a2, Cbx6, Atf5, Tlr3,
Ddx21, Erh, Ctla2a, Tlr2, Ddr2, mt-Nd3, Esm1, Ccl2, Ifi203, Usp18, Mcm2, Cth, Xrcc5, Vcan, Adamtsl3, Itpripl2, Pim2, Dst, Eif4a1, Eif5, mt-Nd4, Krt8, Jade2, mt-Atp6, Rgl1,
Pced1b, Cbr2, Slc22a23, Ndrg1, Ank, Slc2a1, mt-Atp8, Stmn1, Prune2, Hmga2, Fer1l6, Ogt, Isg15, Blnk, Mfsd1, Errfi1, Atp6v1c1, Mxra8, Eif4g2, Rin2, Pkd2, Iars1, Mthfd2, Ccar1, Igfbp4,
Cmpk2, Atxn10, Parp12, Ctla2b, Antxr2, Gars1, Sox9, mt-Cytb, Bnip3, Tars1, Cdk4, Tsc22d1, Il6ra, Xdh, Scd1, Pogk, mt-Nd5, Serinc1, Derl1, Sema5a, Miga1, Soat1, Rcc2, Utp20, Nrn1,
Slc6a9, Pdzd8, Ldhb, Mdn1, Aars1, Tenm4, Emilin1, Ddx3x, Cadm1, Dhrs9, Tm9sf2, Dock8, Oas1a, Parp10, Atf6, Lars1, Shmt2, Mertk, Nars1, Eps8l2, Washc5, Cx3cl1, Hnrnpm, Fah, Ctsl,
Slc38a1, Ltbp3, Ern1, Slc7a11, Mt1, Rbpms2, Tnfaip2, Piezo1, Slc7a5, Slit3, Ipo8, Gpnmb, Ppp4r1, Slc16a3, Emp3, Dpysl3, Rbm3, Psph, Mt2, Hnrnpu, Col4a6, mt-Nd2, Mgp, Vldlr, Sh3tc2,
Gfra1, Adcy7, Tor1aip1, Dhx9, Tcof1, Zfta, Mcur1, Gpt2, Cp, Parp11, Tmem47, Tnfrsf23, Usp11, Gxylt2, Mrc2, Aldh1l2, Stat6, Rars1, Tfrc, Ifitm3, Cenpb, Prl2c2, Il1rl1, Ftsj3, Hk2,
Eps8, Gbp6, mt-Nd4l, Dnajc7, Apln, Eno3, Hnrnpab, Cavin3, Tnfrsf9, Xpot, Fosl1, Enpp2, Etnk1, Trib3, Lonp1, Disp2, Gas1, Ntn1, Ifi204, Ap3d1, Myg1, Chac1, Aldh18a1, Trib2, Lrpprc,
Tshz1, Lgals3bp, Apol9b, Adgrg6, Grn, Sel1l, Slc27a1, Nop56, Wars1, Slc1a5, Atf4, Ppic, Flna, Asap1, Cmtm3, Ero1a, Crabp1, Slit2, Mat2a, Mcm3, H2az1, mt-Nd1, Irgm1, Klf4, Nucleolin

Gene list: Mtss1 Tumor-Initiating Mediating P65 GSE126606 1
Study: GSE126606
